Organism: Homo sapiens
Source: Enrichr library LINCS L1000 Chem Pert
Set type: genes differentially expressed after treatment with a drug or compound
Resource: https://clue.io/

Up-regulated or higher (83):
- ADAM10 (ADAM metallopeptidase domain 10)
- AGR2 (anterior gradient 2, protein disulphide isomerase family member)
- AHR (aryl hydrocarbon receptor)
- AKAP12 (A-kinase anchoring protein 12)
- ANPEP (alanyl aminopeptidase, membrane)
- ANXA5 (annexin A5)
- ASCL1 (achaete-scute family bHLH transcription factor 1)
- BLVRA (biliverdin reductase A)
- CAMK2N1 (calcium/calmodulin dependent protein kinase II inhibitor 1)
- CBX6 (chromobox 6)
- CDKN1A (cyclin dependent kinase inhibitor 1A)
- CHST15 (carbohydrate sulfotransferase 15)
- CPD (carboxypeptidase D)
- CSRP1 (cysteine and glycine rich protein 1)
- CTSL (cathepsin L)
- DAPK1 (death associated protein kinase 1)
- DNM1 (dynamin 1)
- DUSP10 (dual specificity phosphatase 10)
- DUSP6 (dual specificity phosphatase 6)
- ENO2 (enolase 2)
- FCGBP (Fc gamma binding protein)
- FKSG49 (hepatocellular carcinoma-associated antigen HCA25b)
- FOXJ3 (forkhead box J3)
- FOXO4 (forkhead box O4)
- GCLM (glutamate-cysteine ligase modifier subunit)
- GLRX (glutaredoxin)
- GNB5 (G protein subunit beta 5)
- GULP1 (GULP PTB domain containing engulfment adaptor 1)
- H1-0 (H1.0 linker histone)
- HLA-B (major histocompatibility complex, class I, B)
- HLA-DQA1 (major histocompatibility complex, class II, DQ alpha 1)
- HLA-F (major histocompatibility complex, class I, F)
- HSPB1 (heat shock protein family B (small) member 1)
- IER3 (immediate early response 3)
- IFI6 (interferon alpha inducible protein 6)
- IGFBP4 (insulin like growth factor binding protein 4)
- KRT19 (keratin 19)
- KRT7 (keratin 7)
- MAGEA3 (MAGE family member A3)
- MAGEA6 (MAGE family member A6)
- MAPT (microtubule associated protein tau)
- MT1E (metallothionein 1E)
- MT1F (metallothionein 1F)
- MT1G (metallothionein 1G)
- MT1H (metallothionein 1H)
- MT1HL1 (metallothionein 1H like 1)
- MT1X (metallothionein 1X)
- MT2A (metallothionein 2A)
- NDRG1 (N-myc downstream regulated 1)
- NIPSNAP1 (nipsnap homolog 1)
- NNMT (nicotinamide N-methyltransferase)
- NOTCH2 (notch receptor 2)
- NQO1 (NAD(P)H quinone dehydrogenase 1)
- PDK4 (pyruvate dehydrogenase kinase 4)
- PKM (pyruvate kinase M1/2)
- PLIN2 (perilipin 2)
- PNMA2 (PNMA family member 2)
- QPCT (glutaminyl-peptide cyclotransferase)
- RPL37A (ribosomal protein L37a)
- RPL38 (ribosomal protein L38)
- RPS11 (ribosomal protein S11)
- RTN3 (reticulon 3)
- S100A11 (S100 calcium binding protein A11)
- SCPEP1 (serine carboxypeptidase 1)
- SDC2 (syndecan 2)
- SERPINE2 (serpin family E member 2)
- SGCB (sarcoglycan beta)
- SLC1A1 (solute carrier family 1 member 1)
- SLC2A3 (solute carrier family 2 member 3)
- STC1 (stanniocalcin 1)
- STXBP1 (syntaxin binding protein 1)
- TCF7L2 (transcription factor 7 like 2)
- TCN1 (transcobalamin 1)
- TFPI (tissue factor pathway inhibitor)
- THBS1 (thrombospondin 1)
- TIMP3 (TIMP metallopeptidase inhibitor 3)
- TMEM123 (transmembrane protein 123)
- TSPAN4 (tetraspanin 4)
- TUBA1A (tubulin alpha 1a)
- UCP2 (uncoupling protein 2)
- VAT1 (vesicle amine transport 1)
- VIM (vimentin)
- WDTC1 (WD and tetratricopeptide repeats 1)

Down-regulated or lower (44):
PDLIM1, PXMP2, FAS, CXCL13, NIBAN1, ST7, TARP, ADI1, PLAGL1, PPP1R13B, LTF, ZBTB35, HLA-DQB1, ATP5MJ, CKS2, PLN, GRWD1, IL20RA, HLA-DQA1, MRPL19, ATF5, HSPD1, IL18, CCND2, MECOM,
POSTN, AKAP1, LDB3, COCH, REEP1, ORM1, ACYP2, SEL1L3, PCDH9, CXCL11, GRIA2, MCCC2, SLC35F2, KANK1, NME1, KRT23, RXYLT1, DNM1L, GALNT7

Gene list: LJP008 HT29 24H-mocetinostat-0.37
